Organism: Homo sapiens
Source: Harmonizome dataset Carcinogenome Chemical Perturbation Carcinogenicity Signatures
Set type: small molecule perturbation
Association: gene-small molecule perturbation associations by differential expression of gene following small molecule perturbation
Measurement: gene expression by L1000 assay

Increased expression (2):
- SIRT3 (sirtuin 3)
- TMEM109 (transmembrane protein 109)

Decreased expression (5):
PROM1, LYPLA1, ADI1, FBXL12, S100P

Set: CRCGN015_HEPG2_48H:M01
nitromethane 99.8 um perturbation at 48 h in HEPG2 (Carcinogenome)
